Organism: Homo sapiens
Source: Enrichr library LINCS L1000 Chem Pert Consensus Sigs
Set type: genes differentially expressed after treatment with a drug or compound
Resource: https://maayanlab.cloud/sigcom-lincs/#/Download

Up-regulated or higher (246):
HACD1, CCNC, FGG, TMX1, GPX3, TXNDC9, HLA-DQB1, GTPBP8, UBE2N, S100P, IL32, BCAS3, ID3, POLR2L, MS4A6A, RCBTB2, SMAD7, LTF, STXBP2, NOX4, SORBS2, S100A12, BMI1, LUM, COL3A1,
ZBTB1, SPEN, CHI3L2, NUAK1, PAPOLA, PCP4, CPE, FGL2, BGN, UBE2M, FZD6, CST3, PNMA2, TMEM176A, LY96, CXCL13, HLA-DPA1, NKX2-1, CSRP2, MRPS28, CCL8, PPP1R3C, IFI44L, GCH1, RASSF4,
DPYSL2, COX17, ITIH2, PLOD2, COTL1, FOXC1, LST1, NME4, TSPAN12, CD58, UBL3, PRUNE2, TBC1D4, NUSAP1, COCH, HAS2, HSPA1A, USP18, CAPZA2, TIMP3, SLC22A3, MSRB1, KLHDC3, HNMT, SOBP,
SCEL, TSPYL5, GLRX5, HMGN2, PGAM1, LCK, HMGCS1, LGR5, CPVL, WWTR1, CREB1, STAT1, LPAR6, TNFSF10, CD27, G3BP1, ALDH2, CCNB1, CASP3, AGT, SYNE1, PSMD10, REPIN1, GLS, HLA-DPB1,
TMEM176B, NR1D2, PTPRD, ASCL1, RAB2A, CDH2, ALDH3A2, MFF, RNASE6, NR3C1, C1QA, DEFA4, LIMCH1, CD2, CYP1B1, ELN, PDLIM7, GUCY1A1, HDGFL3, DLGAP5, UQCRFS1, SELENOW, GALNT1, CCL19, PON3,
VANGL1, DPYD, GSTA4, SLC37A4, QPCT, IL2RB, AMD1, SLC38A6, MRPL23, HES1, AK4, POSTN, RHOB, LCP2, ALDH8A1, PLN, CD14, ANP32E, GZMA, IGFLR1, KYNU, RASGRP1, IFI44, CCL5, ASF1A,
RXRA, TAGLN, FUT8, SPTAN1, NCAM1, ID4, NR2F1, SLC29A1, SLC7A7, HSD17B11, CCL4, MSMB, NDFIP1, QKI, CHD7, GZMK, PFN2, BCL11B, PKIA, MGP, CDKN3, LYZ, CADM1, PLBD1, RNF128,
FCGR2A, SOX10, CD8A, EPHX1, ASPN, POU2AF1, ATXN1, SCRG1, ANXA3, COL11A1, TARP, COL4A3, CRLF1, CD3D, SIX1, POLR2I, AIF1, HLA-DQA1, CCDC86, CCL18, NREP, CXCL12, CD59, SMCO4, TUBB2B,
RNF167, ATXN7L3B, SUCLG2, FABP7, RAP2A, PAH, CXCL11, SGMS1, HOOK2, CXCL10, IFIT5, AOPEP, DPT, FPR3, MNDA, TFAM, SUB1, CP, PFKL, MDFIC, SLC39A6, FCN1, CTSH, LGALS1, CSF2RB,
DCN, TMEM14B, TYMP, SORBS3, KCTD12, NPTN, ENTPD1, CDKN2C, SULF1, PGGHG, NACC2, ITGAE, SNX7, C1S, MB, TCEAL9, TRMT5, GBP1, TCFL5, IFIT1, CXCL9

Down-regulated or lower (248):
ABCC4, ABCG2, ACLY, ADAM28, ADAMTS1, ADIRF, ADM, AGTR1, AHNAK, AKR1B10, AKR1C1, AKR1C3, AMDHD2, ANPEP, ANXA4, AREG, ARHGEF2, ASRGL1, ASS1, ATF3, ATP2B1, BCAP31, BHLHE41, BID, BTG3,
C3, CA12, CA2, CARD10, CD36, CD55, CDH17, CDKN1A, CEACAM7, CH25H, CHAC1, CHGB, CMAS, COL4A5, CORO2A, CPA3, CRABP1, CRABP2, CRYBG1, CXADR, CXCL14, CXCL8, CYBRD1, CYTL1, DAXX,
DDAH2, DDIT3, DDIT4, DDX21, DEFB1, DEPTOR, DKK1, DLK1, DNAJC10, DNM1L, DPP4, DUSP3, EDN3, EEF1D, EGR1, EGR3, EIF2S3, ELOVL1, EMX2, ESR1, ESYT1, EZR, F2RL1, FABP4, FBXO21,
FCGBP, FNDC3B, FOSB, FOXL2, FSD1, FTH1, GADD45A, GDF15, GNAI1, GRAMD2B, GRB7, GREB1, GYPC, HK2, HLA-B, HOXC6, HSD11B1, HSPA4, HSPA5, IER5, IFNGR1, IGFBP2, IGFBP6, IL1R1, ISYNA1,
ITGA5, JUP, KLF4, KLF6, KLK7, KRT18, KRT20, KRT8, LAMA3, LAMP5, LARP6, LDLR, LIMS1, LITAF, LPCAT4, LPL, LY75, LYVE1, MAB21L2, MACO1, MAFF, MAP4K4, MAP7, MAST2, MBOAT7,
MCL1, MEIS1, MGLL, MKNK2, MLPH, MMP19, MMP3, MRC2, MSLN, MSX1, MT1F, MT1G, MT1M, MT1X, MUC16, MUC2, MYOF, NASP, NFKBIA, NLGN4X, NLRP2, NNMT, NOTCH2NLA, NPIPB3, NR4A2,
NT5E, NTRK2, NTS, NVL, PAPSS2, PCK1, PCK2, PCNA, PCSK1, PCSK5, PER1, PFKFB3, PHF20, PI3, PLA2G2A, PLAAT3, PLIN3, PMAIP1, PPARG, PPIB, PPP2R5A, PRDX6, PROCR, PRPF4, PRSS3,
PTX3, PXDN, RAB40B, RABEP2, RBMS1, REL, RETSAT, RGCC, RNF125, RNF24, RPS4Y1, SAT1, SCGB1D2, SCGB2A1, SCGB2A2, SEMA3C, SERPINB6, SERPINE2, SEZ6L2, SFRP1, SH3BP4, SIK1, SLC20A1, SLC2A5, SLC35A2,
SLC38A2, SLC44A4, SLPI, SMAD3, SMAGP, SMC1A, SNAP25, SORL1, SOX17, SP100, SPINK2, SPP1, SST, ST14, STAP1, STAR, STK10, STMN2, STT3A, SYT1, TAP1, TFAP2C, TFF1, TFF3, TGFBR3,
TIMM22, TIPARP, TNFRSF10B, TOB1, TSC22D3, TSPAN5, TWIST1, TXN, UBA1, VAMP8, VAT1, VCL, WIF1, WT1, XPO7, ZC3H12A, ZFP36L2, ZMYND8, ZNF160, ZNF331, ZNF395, ZNF652, ZW10

Gene set: Escitalopram
